Gene list: LJP008 HT29 24H-BIX-01294-10
Species: Homo sapiens
Database: Enrichr library LINCS L1000 Chem Pert
Set type: genes differentially expressed after treatment with a drug or compound
Resource: https://clue.io/

Up-regulated or higher (205):
ABCA1, ADGRG6, AIM2, AKAP12, AKR1B10, ALDH1A3, AMPH, ANKRD10, ANO1, APOBEC3B, ARHGAP12, ATF3, ATG101, ATP6V0E1, ATP6V1D, BCL7B, BEX1, BHLHE40, BIRC2, BMP2, BTG3, CADM1, CAMK2N1, CAPG, CAV1,
CCN1, CCNL1, CD163, CDKN1A, CEACAM6, CEP170, CHIC2, CITED2, CLEC2B, CNIH4, COL11A1, CSRNP2, CTNNAL1, CTSB, CTSL, CXCL13, CXCL8, CYLD, DDIT3, DDIT4, DKK1, DNAJB2, DNAJB9, DUSP1, DUSP10,
DUSP14, DUSP5, DUSP6, EGR1, EIF1, EIF5A, ELK3, EMP3, EREG, ETS1, F11R, F3, FBXO28, FHL2, FN1, FOS, FOSB, FOSL1, FOXJ3, FOXO1, FOXO3, GABARAPL1, GADD45A, GADD45B, GEM,
GFPT2, GLIPR1, GLS, GNPDA1, GPATCH8, GPRC5A, GPX1, H1-0, H1-2, HBEGF, HDAC9, HLA-DQA1, HMGCS1, HMOX1, HOMER3, HOXA5, HOXC10, HSPA6, IDS, IER2, IER3, IER5, IFRD1, IGF2BP3, IL33R,
IL6R, IL6ST, INPP1, INSR, IRS2, ISG20, ITPRID2, JMJD6, JUNB, JUND, KCMF1, KCNK1, KDM5B, KDM6B, KLF10, KLF4, KRT6B, KRT7, LAMA3, LAMB3, LAMC2, LIF, LMO3, LRP4, LYST,
MAFF, MAP1LC3B, MAPKAPK2, MAPT, MCL1, MIR22HG, MT1E, MT1G, MT1H, MT1X, MT2A, MTSS1, MYL6B, NDFIP1, NFAT5, NFIL3, NFKBIA, NR4A1, NR4A2, NRIP1, NUP58, OPTN, OSER1, PBX3, PEG10,
PFKFB3, PHLDA1, PIP, PLAC8, PLIN2, PMEPA1, PPP1R15A, PTHLH, PTPN12, RAB14, RABGAP1L, RAPGEF2, RELB, RIOK3, RLF, RNMT, RRAGC, RSRC2, RYBP, SAT1, SCGB2A2, SDC4, SDCBP, SERPINA3, SERPINA5,
SERPINB2, SERTAD2, SHC1, SIK3, SLC25A36, SLC2A3, SLC3A2, SMAD3, SMURF2, SNAP25, SOX4, SPATS2L, SPEN, SPOCK1, SQSTM1, SWAP70, TFAP2B, TGFA, TGIF1, TIPARP, TNFAIP3, TRA2A, TUFT1, TXNRD1, UBR4,
UBXN7, UPP1, WEE1, ZFAND5, ZNF281

Down-regulated or lower (75):
AKR7A2, ANPEP, ANXA4, BCAT2, BPHL, CA12, CAD, CBR1, CCNA2, CCNB2, CD47, CLNS1A, COL3A1, CRLF1, CRYZ, DLD, DMAC2L, DNPH1, EFEMP1, EMX2, EPRS1, FEN1, FGFR3, GMDS, GYG1,
HLA-DQB1, HMBS, HSPA8, HSPD1, IDH2, IGFBP2, IMPA2, ISOC2, KCTD12, LGR5, LRPPRC, LSM2, MATN2, MCM3, MCM4, MCM6, MECOM, MLEC, MRPL12, MRPL3, MUC16, MYCBP, NEDD9, PAICS, PCBD1,
PCLAF, PCP4, POLE2, PPIC, PRUNE2, PSME1, PXMP2, PYCR1, QPCT, RFC3, RPS4Y1, S100A9, SDF2L1, SKIC2, SKIC8, SORL1, SRGN, TARBP1, THYN1, TMEM109, TMEM97, TOP2A, TP53, TUSC3, TYMS
